# dizocilpine

Organism: Homo sapiens
Source: DSigDB
Evidence: expression signature from Connectivity Map microarrays

Down in HL60 cells (6):
- KDM6A (lysine demethylase 6A)
- SLC19A2 (solute carrier family 19 member 2)
- TFB2M (transcription factor B2, mitochondrial)
- TLE4 (TLE family member 4, transcriptional corepressor)
- TMEM135 (transmembrane protein 135)
- UBE2J1 (ubiquitin conjugating enzyme E2 J1)

Down in MCF7 cells (6):
- RRN3P2 (RRN3 pseudogene 2)
- MCM4 (minichromosome maintenance complex component 4)
- WDR1 (WD repeat domain 1)
- RRN3P1 (RRN3 pseudogene 1)
- RRN3 (RNA polymerase I transcription factor RRN3)
- PICALM (phosphatidylinositol binding clathrin assembly protein)

Up in MCF7 cells (1):
PIP5K1A
